# Top 20 OPCs-enriched Genes PMID26060301

Organism: Homo sapiens
Source: Enrichr library HDSigDB Human 2021
Set type: gene signatures collected for Huntington's disease research
Resource: https://www.hdinhd.org/

Genes (20):
HAS2, RAB31, IL1RAP, SH2D4A, GAB3, GALR1, TNR, LUZP2, CRISPLD2, MEGF11, XYLT1, BLM, PDGFRA, TREM1, PCDH15, LRRK2, B3GNT7, LHFPL3, SEMA5A, MROH9

Study: PMID:26060301
